Organism: Homo sapiens
Source: Enrichr library LINCS L1000 Chem Pert
Set type: genes differentially expressed after treatment with a drug or compound
Resource: https://clue.io/

Up-regulated or higher (52):
- ADGRG6 (adhesion G protein-coupled receptor G6)
- AGR2 (anterior gradient 2, protein disulphide isomerase family member)
- BTN3A2 (butyrophilin subfamily 3 member A2)
- CADPS2 (calcium dependent secretion activator 2)
- CD300A (CD300a molecule)
- CDKN1A (cyclin dependent kinase inhibitor 1A)
- CES1 (carboxylesterase 1)
- CPS1 (carbamoyl-phosphate synthase 1)
- DDB2 (damage specific DNA binding protein 2)
- DDIT4 (DNA damage inducible transcript 4)
- DUSP1 (dual specificity phosphatase 1)
- ENPP4 (ectonucleotide pyrophosphatase/phosphodiesterase 4)
- ERBB2 (erb-b2 receptor tyrosine kinase 2)
- EXOSC4 (exosome component 4)
- FGG (fibrinogen gamma chain)
- FOSL1 (FOS like 1, AP-1 transcription factor subunit)
- FXYD3 (FXYD domain containing ion transport regulator 3)
- GADD45A (growth arrest and DNA damage inducible alpha)
- GDF15 (growth differentiation factor 15)
- GLRX (glutaredoxin)
- GOLGA8B (golgin A8 family member B)
- GSTA4 (glutathione S-transferase alpha 4)
- H2AC6 (H2A clustered histone 6)
- H2BC5 (H2B clustered histone 5)
- HLA-B (major histocompatibility complex, class I, B)
- HLA-C (major histocompatibility complex, class I, C)
- HLA-E (major histocompatibility complex, class I, E)
- HLA-F (major histocompatibility complex, class I, F)
- HLA-G (major histocompatibility complex, class I, G)
- IER3 (immediate early response 3)
- KDM3A (lysine demethylase 3A)
- LGALS3BP (galectin 3 binding protein)
- LUC7L3 (LUC7 like 3 pre-mRNA splicing factor)
- MAPK13 (mitogen-activated protein kinase 13)
- ME2 (malic enzyme 2)
- MVP (major vault protein)
- NME4 (NME/NM23 nucleoside diphosphate kinase 4)
- NUCB2 (nucleobindin 2)
- PCDH9 (protocadherin 9)
- PTP4A1 (protein tyrosine phosphatase 4A1)
- RPS27L (ribosomal protein S27 like)
- S100A8 (S100 calcium binding protein A8)
- SESN1 (sestrin 1)
- SH3BP5 (SH3 domain binding protein 5)
- SLC16A3 (solute carrier family 16 member 3)
- SPATA20 (spermatogenesis associated 20)
- SULT1A1 (sulfotransferase family 1A member 1)
- TGFBI (transforming growth factor beta induced)
- TOM1L1 (target of myb1 like 1 membrane trafficking protein)
- TRIM22 (tripartite motif containing 22)
- TSPAN6 (tetraspanin 6)
- ZMAT3 (zinc finger matrin-type 3)

Down-regulated or lower (37):
BRCA1, CDC25A, DBF4, EFHD1, EFS, EGR3, FZD7, GALNT14, GINS1, GINS2, GNAI1, HELLS, HSPH1, JUN, KRT23, KRT7, LOC100505650, LOXL1, MCM4, MYLK, NET1, NTRK2, PDGFRA, PMP22, PRKD3,
PXDN, RGS13, SERPINA1, SMC4, SOX9, TACSTD2, TLR4, TMEFF1, TMEM100, TMPO, TNC, ZWILCH

Set: LJP006 MCF7 24H-AZD-7762-0.37
